# CPC004 HA1E 24H-ketorolac tromethamine-10.0

Organism: Homo sapiens
Source: Enrichr library LINCS L1000 Chem Pert
Set type: genes differentially expressed after treatment with a drug or compound
Resource: https://clue.io/

Up-regulated or higher (41):
- ACRV1 (acrosomal vesicle protein 1)
- ADCY2 (adenylate cyclase 2)
- ADH5 (alcohol dehydrogenase 5 (class III), chi polypeptide)
- APBA1 (amyloid beta precursor protein binding family A member 1)
- APC2 (APC regulator of Wnt signaling pathway 2)
- ARFIP1 (ARF interacting protein 1)
- ARHGAP25 (Rho GTPase activating protein 25)
- ARID5B (AT-rich interaction domain 5B)
- ATAT1 (alpha tubulin acetyltransferase 1)
- ATP2B1 (ATPase plasma membrane Ca2+ transporting 1)
- AURKA (aurora kinase A)
- AXIN1 (axin 1)
- BABAM2 (BRISC and BRCA1 A complex member 2)
- BTBD2 (BTB domain containing 2)
- BTF3P11 (basic transcription factor 3 pseudogene 11)
- C11orf71 (chromosome 11 open reading frame 71)
- CCKBR (cholecystokinin B receptor)
- CLDN7 (claudin 7)
- CYTH1 (cytohesin 1)
- EPB41L1 (erythrocyte membrane protein band 4.1 like 1)
- EPS8 (EGFR pathway substrate 8, signaling adaptor)
- ERG28 (ergosterol biosynthesis 28 homolog)
- ETF1 (eukaryotic translation termination factor 1)
- FAM163A (family with sequence similarity 163 member A)
- FOXJ3 (forkhead box J3)
- GAP43 (growth associated protein 43)
- HTR5A (5-hydroxytryptamine receptor 5A)
- IL16 (interleukin 16)
- ITGBL1 (integrin subunit beta like 1)
- KIF5C (kinesin family member 5C)
- LAG3 (lymphocyte activating 3)
- LGI1 (leucine rich glioma inactivated 1)
- MYCBP2 (MYC binding protein 2)
- NOL3 (nucleolar protein 3)
- PRCP (prolylcarboxypeptidase)
- RASA1 (RAS p21 protein activator 1)
- RASGRF1 (Ras protein specific guanine nucleotide releasing factor 1)
- SLC14A2 (solute carrier family 14 member 2)
- SLC5A6 (solute carrier family 5 member 6)
- TLE1 (TLE family member 1, transcriptional corepressor)
- TRIM13 (tripartite motif containing 13)

Down-regulated or lower (51):
- CACNA1I (calcium voltage-gated channel subunit alpha1 I)
- ASPN (asporin)
- EHMT1 (euchromatic histone lysine methyltransferase 1)
- SOX11 (SRY-box transcription factor 11)
- BZW1 (basic leucine zipper and W2 domains 1)
- NOX1 (NADPH oxidase 1)
- CHP2 (calcineurin like EF-hand protein 2)
- LDAH (lipid droplet associated hydrolase)
- BCLAF1 (BCL2 associated transcription factor 1)
- APMAP (adipocyte plasma membrane associated protein)
- ALG12 (ALG12 alpha-1,6-mannosyltransferase)
- STAMBP (STAM binding protein)
- IFRD1 (interferon related developmental regulator 1)
- HOMER2 (homer scaffold protein 2)
- TCP10L3 (t-complex 10 like 3 (pseudogene))
- CCKAR (cholecystokinin A receptor)
- NPHS1 (NPHS1 adhesion molecule, nephrin)
- TMEM230 (transmembrane protein 230)
- ESR1 (estrogen receptor 1)
- CDC14B (cell division cycle 14B)
- AKT1 (AKT serine/threonine kinase 1)
- STK38 (serine/threonine kinase 38)
- FGFR4 (fibroblast growth factor receptor 4)
- HLA-DRA (major histocompatibility complex, class II, DR alpha)
- ENO1 (enolase 1)
- CNPY3 (canopy FGF signaling regulator 3)
- NSDHL (NAD(P) dependent 3-beta-hydroxysteroid dehydrogenase NSDHL)
- ENDOU (endonuclease, poly(U) specific)
- CROCCP3 (CROCC pseudogene 3)
- COL4A3 (collagen type IV alpha 3 chain)
- ATP5MJ (ATP synthase membrane subunit j)
- ITCH (itchy E3 ubiquitin protein ligase)
- ITGA4 (integrin subunit alpha 4)
- ZXDC (ZXD family zinc finger C)
- NRF1 (nuclear respiratory factor 1)
- CDKN2D (cyclin dependent kinase inhibitor 2D)
- CAPG (capping actin protein, gelsolin like)
- PRKACA (protein kinase cAMP-activated catalytic subunit alpha)
- BRD3OS (BRD3 opposite strand)
- ABCC5 (ATP binding cassette subfamily C member 5)
- ZXDB (zinc finger X-linked duplicated B)
- MARS1 (methionyl-tRNA synthetase 1)
- ARHGAP19 (Rho GTPase activating protein 19)
- CCL5 (C-C motif chemokine ligand 5)
- GYG2 (glycogenin 2)
- NR3C1 (nuclear receptor subfamily 3 group C member 1)
- ANXA2P2 (annexin A2 pseudogene 2)
- EFCAB11 (EF-hand calcium binding domain 11)
- AKR1B1 (aldo-keto reductase family 1 member B)
- BGN (biglycan)
- MAP2K3 (mitogen-activated protein kinase kinase 3)
